Organism: Homo sapiens
Source: Enrichr library Table Mining of CRISPR Studies
Set type: hits from tables of published CRISPR screens

Genes (32):
- ACTA1 (actin alpha 1, skeletal muscle)
- ACTA2 (actin alpha 2, smooth muscle)
- ACTB (actin beta)
- ATP2A2 (ATPase sarcoplasmic/endoplasmic reticulum Ca2+ transporting 2)
- ATP2B4 (ATPase plasma membrane Ca2+ transporting 4)
- BECN1 (beclin 1)
- CACNA1C (calcium voltage-gated channel subunit alpha1 C)
- CALM1 (calmodulin 1)
- CAMK2D (calcium/calmodulin dependent protein kinase II delta)
- CHMP2B (charged multivesicular body protein 2B)
- COL1A1 (collagen type I alpha 1 chain)
- COL4A1 (collagen type IV alpha 1 chain)
- CUL1 (cullin 1)
- GATA4 (GATA binding protein 4)
- LAMP1 (lysosome associated membrane protein 1)
- LAMP2 (lysosome associated membrane protein 2)
- MEF2A (myocyte enhancer factor 2A)
- MEF2C (myocyte enhancer factor 2C)
- MT-ND1 (mitochondrially encoded NADH dehydrogenase 1)
- MT-ND2 (mitochondrially encoded NADH dehydrogenase 2)
- MYH6 (myosin heavy chain 6)
- MYH7 (myosin heavy chain 7)
- MYL2 (myosin light chain 2)
- MYL7 (myosin light chain 7)
- NFATC4 (nuclear factor of activated T cells 4)
- NPPA (natriuretic peptide A)
- NPPB (natriuretic peptide B)
- PLN (phospholamban)
- PPP3CA (protein phosphatase 3 catalytic subunit alpha)
- RYR2 (ryanodine receptor 2)
- SLC8A1 (solute carrier family 8 member A1)
- TNNT2 (troponin T2, cardiac type)

Set: Supplemental, PMC6690906 (Tablesupplemental)
Study: PMC6690906
